Organism: Homo sapiens
Source: Harmonizome dataset Tahoe Therapeutics Tahoe 100M Perturbation Atlas
Set type: drug perturbation
Association: gene-drug perturbation associations by differential expression of gene following drug perturbation
Measurement: gene expression by RNA-seq

Increased expression (100):
- VEGFA (vascular endothelial growth factor A)
- CD44 (CD44 molecule (IN blood group))
- COL6A3 (collagen type VI alpha 3 chain)
- FN1 (fibronectin 1)
- BHLHE40 (basic helix-loop-helix family member e40)
- MYH9 (myosin heavy chain 9)
- MT2A (metallothionein 2A)
- COL5A1 (collagen type V alpha 1 chain)
- TRIO (trio Rho guanine nucleotide exchange factor)
- CST3 (cystatin C)
- RPS3 (ribosomal protein S3)
- CALR (calreticulin)
- TMSB10 (thymosin beta 10)
- TIMP3 (TIMP metallopeptidase inhibitor 3)
- IER3 (immediate early response 3)
- KCNMA1 (potassium calcium-activated channel subfamily M alpha 1)
- FTL (ferritin light chain)
- RACK1 (receptor for activated C kinase 1)
- PLEC (plectin)
- RPL36 (ribosomal protein L36)
- COL7A1 (collagen type VII alpha 1 chain)
- PTMA (prothymosin alpha)
- HLA-B (major histocompatibility complex, class I, B)
- LDHA (lactate dehydrogenase A)
- HSPA8 (heat shock protein family A (Hsp70) member 8)
- SEC61A1 (SEC61 translocon subunit alpha 1)
- HILPDA (hypoxia inducible lipid droplet associated)
- ITGB1 (integrin subunit beta 1)
- PPP1R15A (protein phosphatase 1 regulatory subunit 15A)
- H1-0 (H1.0 linker histone)
- ENO1 (enolase 1)
- SPOCK1 (SPARC (osteonectin), cwcv and kazal like domains proteoglycan 1)
- CXCL8 (C-X-C motif chemokine ligand 8)
- ECE1 (endothelin converting enzyme 1)
- EEF1A1 (eukaryotic translation elongation factor 1 alpha 1)
- IGFBP3 (insulin like growth factor binding protein 3)
- ITGA3 (integrin subunit alpha 3)
- VCAN (versican)
- ZMIZ1 (zinc finger MIZ-type containing 1)
- RPS6 (ribosomal protein S6)
- RPS19 (ribosomal protein S19)
- RPL23 (ribosomal protein L23)
- COL6A2 (collagen type VI alpha 2 chain)
- EEF2 (eukaryotic translation elongation factor 2)
- EGFR (epidermal growth factor receptor)
- LOXL2 (lysyl oxidase like 2)
- NUCB1 (nucleobindin 1)
- PPDPF (pancreatic progenitor cell differentiation and proliferation factor)
- FLNA (filamin A)
- CADM1 (cell adhesion molecule 1)
- IGFBP7 (insulin like growth factor binding protein 7)
- RPS8 (ribosomal protein S8)
- STAT1 (signal transducer and activator of transcription 1)
- TMED9 (transmembrane p24 trafficking protein 9)
- RPL26 (ribosomal protein L26)
- RPL18 (ribosomal protein L18)
- CSF1 (colony stimulating factor 1)
- IFI6 (interferon alpha inducible protein 6)
- AHDC1 (AT-hook DNA binding motif containing 1)
- BNIP3 (BCL2 interacting protein 3)
- IL6 (interleukin 6)
- EIF4H (eukaryotic translation initiation factor 4H)
- YWHAQ (tyrosine 3-monooxygenase/tryptophan 5-monooxygenase activation protein theta)
- S100A9 (S100 calcium binding protein A9)
- LRRC59 (leucine rich repeat containing 59)
- DRAP1 (DR1 associated protein 1)
- B2M (beta-2-microglobulin)
- RFTN1 (raftlin, lipid raft linker 1)
- CDH13 (cadherin 13)
- PDIA6 (protein disulfide isomerase family A member 6)
- SSR1 (signal sequence receptor subunit 1)
- RPL13A (ribosomal protein L13a)
- TIMP1 (TIMP metallopeptidase inhibitor 1)
- RRBP1 (ribosome binding protein 1)
- OAZ1 (ornithine decarboxylase antizyme 1)
- ANXA6 (annexin A6)
- TNFRSF10B (TNF receptor superfamily member 10b)
- MACF1 (microtubule actin crosslinking factor 1)
- RPS2 (ribosomal protein S2)
- NAV1 (neuron navigator 1)
- SPTBN1 (spectrin beta, non-erythrocytic 1)
- ACTG1 (actin gamma 1)
- RPL11 (ribosomal protein L11)
- MKI67 (marker of proliferation Ki-67)
- PLEKHA4 (pleckstrin homology domain containing A4)
- CALM2 (calmodulin 2)
- RIGI (RNA sensor RIG-I)
- RPS12 (ribosomal protein S12)
- ARRDC3 (arrestin domain containing 3)
- PTPRF (protein tyrosine phosphatase receptor type F)
- UBR5 (ubiquitin protein ligase E3 component n-recognin 5)
- CAVIN1 (caveolae associated protein 1)
- MED15 (mediator complex subunit 15)
- MICAL2 (microtubule associated monooxygenase, calponin and LIM domain containing 2)
- COL4A2 (collagen type IV alpha 2 chain)
- GADD45B (growth arrest and DNA damage inducible beta)
- TMSB4X (thymosin beta 4 X-linked)
- PTN (pleiotrophin)
- RPS21 (ribosomal protein S21)
- NFE2L1 (NFE2 like bZIP transcription factor 1)

Decreased expression (100):
- VIM (vimentin)
- SPARC (secreted protein acidic and cysteine rich)
- NDRG1 (N-myc downstream regulated 1)
- HSPA5 (heat shock protein family A (Hsp70) member 5)
- SERPINE1 (serpin family E member 1)
- PABPC1 (poly(A) binding protein cytoplasmic 1)
- COL1A2 (collagen type I alpha 2 chain)
- POSTN (periostin)
- GAPDH (glyceraldehyde-3-phosphate dehydrogenase)
- TPM4 (tropomyosin 4)
- SOD2 (superoxide dismutase 2)
- YWHAZ (tyrosine 3-monooxygenase/tryptophan 5-monooxygenase activation protein zeta)
- CANX (calnexin)
- PLOD2 (procollagen-lysine,2-oxoglutarate 5-dioxygenase 2)
- GOLGA4 (golgin A4)
- CLIC4 (CLIC family member 4)
- LOX (lysyl oxidase)
- PDIA3 (protein disulfide isomerase family A member 3)
- ZFAND3 (zinc finger AN1-type containing 3)
- FBN1 (fibrillin 1)
- FNDC3B (fibronectin type III domain containing 3B)
- TAPBP (TAP binding protein)
- NKTR (natural killer cell triggering receptor)
- PTK2 (protein tyrosine kinase 2)
- RICTOR (RPTOR independent companion of MTOR complex 2)
- DLG1 (discs large MAGUK scaffold protein 1)
- TRAM1 (translocation associated membrane protein 1)
- UBC (ubiquitin C)
- CLINT1 (clathrin interactor 1)
- LIMS1 (LIM zinc finger domain containing 1)
- COPB2 (coat protein complex I subunit beta 2)
- RBM39 (RNA binding motif protein 39)
- FXR1 (FMR1 autosomal homolog 1)
- USP34 (ubiquitin specific peptidase 34)
- EIF1 (eukaryotic translation initiation factor 1)
- ATP13A3 (ATPase 13A3)
- HSPA9 (heat shock protein family A (Hsp70) member 9)
- COPA (coat protein complex I subunit alpha)
- RAB1A (RAB1A, member RAS oncogene family)
- ZBTB20 (zinc finger and BTB domain containing 20)
- VMP1 (vacuole membrane protein 1)
- SPAG9 (sperm associated antigen 9)
- BIRC6 (baculoviral IAP repeat containing 6)
- AHNAK (AHNAK nucleoprotein)
- CTNNA1 (catenin alpha 1)
- GNB1 (G protein subunit beta 1)
- MT1X (metallothionein 1X)
- VDAC1 (voltage dependent anion channel 1)
- HSP90AB1 (heat shock protein 90 alpha family class B member 1)
- COG5 (component of oligomeric golgi complex 5)
- ARFGAP3 (ARF GTPase activating protein 3)
- PRRC1 (proline rich coiled-coil 1)
- HNRNPA2B1 (heterogeneous nuclear ribonucleoprotein A2/B1)
- TTC3 (tetratricopeptide repeat domain 3)
- NKAIN3 (sodium/potassium transporting ATPase interacting 3)
- ADAM17 (ADAM metallopeptidase domain 17)
- COL1A1 (collagen type I alpha 1 chain)
- SRP54 (signal recognition particle 54)
- RAB2A (RAB2A, member RAS oncogene family)
- TFG (trafficking from ER to golgi regulator)
- TMEM165 (transmembrane protein 165)
- TBC1D23 (TBC1 domain family member 23)
- ZNF207 (zinc finger protein 207)
- MRPS6 (mitochondrial ribosomal protein S6)
- MAP1LC3B (microtubule associated protein 1 light chain 3 beta)
- RASA2 (RAS p21 protein activator 2)
- AP3B1 (adaptor related protein complex 3 subunit beta 1)
- ZCCHC7 (zinc finger CCHC-type containing 7)
- IL6ST (interleukin 6 cytokine family signal transducer)
- MAP4 (microtubule associated protein 4)
- SEC24A (SEC24 homolog A, COPII component)
- WASF2 (WASP family member 2)
- GLG1 (golgi glycoprotein 1)
- POTEF (POTE ankyrin domain family member F)
- SLC5A3 (solute carrier family 5 member 3)
- GGNBP2 (gametogenetin binding protein 2)
- KIF1B (kinesin family member 1B)
- EIF4A2 (eukaryotic translation initiation factor 4A2)
- NPEPPS (aminopeptidase puromycin sensitive)
- PCBP2 (poly(rC) binding protein 2)
- XPO1 (exportin 1)
- EVI5 (ecotropic viral integration site 5)
- ESYT2 (extended synaptotagmin 2)
- KMT2E (lysine methyltransferase 2E (inactive))
- UBA6 (ubiquitin like modifier activating enzyme 6)
- JMJD1C (jumonji domain containing 1C)
- SLC38A2 (solute carrier family 38 member 2)
- GFPT1 (glutamine--fructose-6-phosphate transaminase 1)
- GOLGB1 (golgin B1)
- RTN4 (reticulon 4)
- SRPK2 (SRSF protein kinase 2)
- MARCHF6 (membrane associated ring-CH-type finger 6)
- TAOK1 (TAO kinase 1)
- F3 (coagulation factor III, tissue factor)
- RPL35A (ribosomal protein L35a)
- PIK3C3 (phosphatidylinositol 3-kinase catalytic subunit type 3)
- ZEB1 (zinc finger E-box binding homeobox 1)
- KDM2A (lysine demethylase 2A)
- VPS13B (vacuolar protein sorting 13 homolog B)
- SETD5 (SET domain containing 5)

Gene set: Piroxicam_HS-578T
Piroxicam perturbation in HS-578T cell line (Tahoe Therapeutics)
